# CPC006 HCC15 6H-teniposide-1.25

Organism: Homo sapiens
Source: Enrichr library LINCS L1000 Chem Pert
Set type: genes differentially expressed after treatment with a drug or compound
Resource: https://clue.io/

Up-regulated or higher (91):
- ABI2 (abl interactor 2)
- ACD (ACD shelterin complex subunit and telomerase recruitment factor)
- ALG6 (ALG6 alpha-1,3-glucosyltransferase)
- ANGEL2 (angel homolog 2)
- ANK1 (ankyrin 1)
- AP1S1 (adaptor related protein complex 1 subunit sigma 1)
- AQP1 (aquaporin 1 (Colton blood group))
- ARPC2 (actin related protein 2/3 complex subunit 2)
- ATP1B1 (ATPase Na+/K+ transporting subunit beta 1)
- ATP6V0E1 (ATPase H+ transporting V0 subunit e1)
- ATXN10 (ataxin 10)
- BTBD7 (BTB domain containing 7)
- BTF3P11 (basic transcription factor 3 pseudogene 11)
- CD164 (CD164 molecule)
- CEP76 (centrosomal protein 76)
- CNPY3 (canopy FGF signaling regulator 3)
- CPD (carboxypeptidase D)
- CYP2E1 (cytochrome P450 family 2 subfamily E member 1)
- DNMT1 (DNA methyltransferase 1)
- EFCAB11 (EF-hand calcium binding domain 11)
- FAH (fumarylacetoacetate hydrolase)
- FERMT2 (FERM domain containing kindlin 2)
- FGFR4 (fibroblast growth factor receptor 4)
- FOXC2 (forkhead box C2)
- FSD1 (fibronectin type III and SPRY domain containing 1)
- GGCX (gamma-glutamyl carboxylase)
- GINS3 (GINS complex subunit 3)
- GJB3 (gap junction protein beta 3)
- HMBS (hydroxymethylbilane synthase)
- HTR2C (5-hydroxytryptamine receptor 2C)
- HTR3A (5-hydroxytryptamine receptor 3A)
- HUNK (hormonally up-regulated Neu-associated kinase)
- HUS1 (HUS1 checkpoint clamp component)
- IFNA14 (interferon alpha 14)
- IFT122 (intraflagellar transport 122)
- IFT74 (intraflagellar transport 74)
- IGKC (immunoglobulin kappa constant)
- IL12A (interleukin 12A)
- INTS9 (integrator complex subunit 9)
- ITPR1 (inositol 1,4,5-trisphosphate receptor type 1)
- KCNJ13 (potassium inwardly rectifying channel subfamily J member 13)
- KCNJ14 (potassium inwardly rectifying channel subfamily J member 14)
- KDM3A (lysine demethylase 3A)
- KIAA0509
- KRT31 (keratin 31)
- LDAH (lipid droplet associated hydrolase)
- LHCGR (luteinizing hormone/choriogonadotropin receptor)
- LONP2 (lon peptidase 2, peroxisomal)
- LSM14A (LSM14A mRNA processing body assembly factor)
- MAP2K2 (mitogen-activated protein kinase kinase 2)
- MAP7D1 (MAP7 domain containing 1)
- MARS1 (methionyl-tRNA synthetase 1)
- MBNL1 (muscleblind like splicing regulator 1)
- MEAK7 (MTOR associated protein MEAK7)
- MEIS3P1 (Meis homeobox 3 pseudogene 1)
- MLNR (motilin receptor)
- MOG (myelin oligodendrocyte glycoprotein)
- MPP3 (MAGUK p55 scaffold protein 3)
- MRM1 (mitochondrial rRNA methyltransferase 1)
- MTMR7 (myotubularin related protein 7)
- NBR1 (NBR1 autophagy cargo receptor)
- NCR1 (natural cytotoxicity triggering receptor 1)
- NCR3 (natural cytotoxicity triggering receptor 3)
- NPAS2 (neuronal PAS domain protein 2)
- NPRL3 (NPR3 like, GATOR1 complex subunit)
- NUDT21 (nudix hydrolase 21)
- OR10J1 (olfactory receptor family 10 subfamily J member 1)
- OSBPL7 (oxysterol binding protein like 7)
- P2RY13 (purinergic receptor P2Y13)
- P2RY2 (purinergic receptor P2Y2)
- PATJ (PATJ crumbs cell polarity complex component)
- PAX4 (paired box 4)
- PGAM1 (phosphoglycerate mutase 1)
- PLCE1 (phospholipase C epsilon 1)
- PLPBP (pyridoxal phosphate binding protein)
- POU3F2 (POU class 3 homeobox 2)
- PPP2R5D (protein phosphatase 2 regulatory subunit B'delta)
- PRKCI (protein kinase C iota)
- PRKX (protein kinase cAMP-dependent X-linked catalytic subunit)
- PRNP (prion protein (Kanno blood group))
- PRR14 (proline rich 14)
- PYCR3 (pyrroline-5-carboxylate reductase 3)
- RPL18 (ribosomal protein L18)
- SHTN1 (shootin 1)
- SLC27A3 (solute carrier family 27 member 3)
- SOS2 (SOS Ras/Rho guanine nucleotide exchange factor 2)
- SYTL2 (synaptotagmin like 2)
- TAPBPL (TAP binding protein like)
- TNFAIP8 (TNF alpha induced protein 8)
- ZNF148 (zinc finger protein 148)
- ZWINT (ZW10 interacting kinetochore protein)

Down-regulated or lower (39):
ADCK2, ALPK3, ARFRP1, ARHGAP25, ARL4C, ATXN7L1, BABAM2, BTC, CA4, CACNB1, CALU, CD33, CIB2, CNTLN, CPNE6, CREM, CTDP1, DAXX, DCAF8, FADS2, FBRS, FDPS, GHITM, GPATCH8, HCN2,
HDAC6, HEG1, KDSR, KEAP1, LINC00472, MLLT11, OXCT1, RPP38, SATB1, STAT5B, TESK1, TOR1A, WDR26, ZNF91
